# Neutrophil Filifactor Alocis Challenge GSE137351 1

Organism: Homo sapiens
Source: Enrichr library RNAseq Automatic GEO Signatures Human
Set type: genes differentially expressed between conditions of a GEO RNA-seq study

Up-regulated or higher (250):
KRT8, HNRNPA3, PI3, AIG1, TSGA10, HCAR3, BDH1, SLC35B2, HMGXB4, MAPK6, AQP9, ARHGAP42P4, UBXN2A, DYDC1, TPTE2P2, VGLL4, CCL4L2, VILL, SEC22B, ALDH1A2, APLP1, EEF1A1, ICAM4, SOD2, PSD,
POLR1HASP, CXCL1, TKFC, GPR84, AC007192.4, MRPS24, BTG3, AC010980.2, CCL20, ZNF519, GTF2IP7, COXFA4L3, TTC32, RPL3L, CD48, NFKBIE, FTH1P12, PDE6C, ARL4A, ADAT1, AZIN1, STON2, PLAU, PIR, UPB1,
TMEM78, CCNL1, VEGFA, C10orf55, PTGER4, NSUN6, ZBTB10, KRABD4, MCOLN2, HCAR2, STIL, TIFA, SCIN, REPIN1, LIPC, NEU1, CTDSPL, MIR9-1HG, ZIK1, KRTAP9-6, RASGEF1B, RP11-925D8.3, EPM2AIP1, SCN1B, ZMIZ1,
RILPL2, TRAF1, NKIRAS1, ZNF747, ACAT2, MAP3K4, NBN, PLEK, AC073551.1, RBMS1P1, ARL5B, GALNT6, GADD45B, MAFF, PLD6, SLC43A3, ZNF433, CCL22, ETF1P2, DUSP3, PTGES, URGCP, MFSD2A, PDE11A, EXOC6B,
XBP1, DTD2, BTN2A2, EFNA5, IL1RN, PTGER2, TMT1A, PPIAL4G, RPL36A, CPNE5, PHACTR1, DIP2C-AS1, SPC24, CHI3L2, NCR3LG1, CCRL2, MARCKS, ZEB2, RP5-1041C10.3, RALGDS, TMEM231, FTH1, BTBD19, LDLRAP1, IL1A,
CBX5, APEX1, ZNF532, NFKBIA, LRRC70, F3, WTAP, CXCL3, PNRC1, TSC22D1, AMZ2P1, RPL23AP1, CAMK1G, CTC-527H23.1, FRRS1L, CHMP1B2P, LLNLR-271C9.1, MRNIP, MRPL24, ESRRG, GTF3C6, NFKB2, MAP3K8, TPRA1, TNFRSF25,
ICAM1, G6PC1, CCL3L3, PLK2, CELP, SFR1, SLAMF7, MOGAT3, TMEM218, IL18BP, FAT1, CCL4, SGK1, FAM221A, IRAK1BP1, CSF1, CCDC162P, CD226, WDR90, MIA2, TSPAN10, CXCL2, TNFSF15, PLIN2, GABARAPL2,
PPIF, CTD-2353N24.1, OLR1, RORC, PPP1R15A, SPMIP5, SDCBP, RP11-124L9.2, ZNF267, COL27A1, NR4A1, GLA, ANKRD20A19P, NIBAN3, ATP1B2, BPIFB1, TMEM185B, RP11-551L14.4, HCAR1, DUXAP9, CCDC9B, QRSL1, PPP1R15B, IER5, C3AR1,
SLPI, TNFRSF9, UBAP2L, CLEC4E, SLC15A3, MARK2P8, RP11-16E23.4, RP11-170L3.4, HDIP1, LYRM4, ALOX12, CCL3, ADTRP, RPS2P44, CD83, TNFAIP6, KRT8P42, PRPSAP1, UNGP1, PLA2G6, CDC42EP3, ZC3H12A, VWA3B, TMEM106A, BCAM,
EGR2, HNRNPH1P1, NLRP2, IL2RG, CALN1, RP11-2H8.4, DIAPH3, NFKBIZ, SRSF12, TBC1D7, TMEM138, AC010240.2, ZNF771, NFE2L2, UTP20, CXCL8, MGAT4C, TNFAIP3, NSMAF, GPLD1, PIM2, SRSF3, NR1D1, TULP2, RNASEK

Down-regulated or lower (250):
ABT1, AC006946.12, AC010886.2, AC093162.5, AC096921.2, ADGRA2, AGBL5, AGGF1P8, AIFM1, AKAP19, ANKRD61, AP3M2, APEH, APOBEC2, APOM, ARF6, ATOSB, ATP5MC2P3, AVPR2, BEAN1, BET1L, BLOC1S4, BRF2, C11orf68, C2orf68,
C5AR2, C6orf136, CABP7, CACNA2D4, CBY1, CCDC12, CCDC121, CCDC28B, CD1D, CDC20, CDCA4P4, CEACAM21, CENPUP2, CEP19, CHTOP, CIMAP1A, CISH, CKLF-CMTM1, CLDN9, CMTM1, CMTM4, CNOT11, COA1, CP, CSF2RBP1,
CTC-479C5.12, CTD-2583A14.10, CTD-3138B18.4, CTD-3187F8.15, CXorf38, CYB561D1, CYP4F10P, DCDC2, DCDC2B, DNAH14, DNAI7, DOCK8-AS1, DRC2, DUSP28, DUSP6, EDRF1, EEF1A1P25, EOLA1, ERP27, FADD, FAM106DP, FAM120AOS, FAM133DP, FAM168A, FAM229A,
FAM43A, FHIP2B, FLACC1, FRAT1, FRAT2, FSCN3, GAPDHP60, GAS2L1P2, GDPD3, GID8, GLI1, GNMT, GOLGA6L7, GOLGA8K, GREP1, GRPEL2, HAUS1P1, HCFC1R1, HCG27, HEY1, HHEX, HMGB1P8, HNRNPA3P2, HPS6, INKA2,
KCNH7, KRR1, LETM2, LIMS2, LIPE, LNX1, LRRC46, LTB4R2, LY6G6C, LYL1, LYSMD1, M1AP, MAGI3, MED11, MED22, MGAT3, MILR1, MLYCD, MPIG6B, MTMR7, MTND4P22, NCR3, NELFCD, NFIX, NNAT,
NOP9, NPRL2, NR2C2AP, NRBF2P5, NUAK2, NUDT18, NUDT22, OGG1, OR51R1P, OR52B3P, OR52K2, OR52P2P, OTX1, PABIR1, PCNX4, PDE5A, PDLIM4, PELO, PGLS, PGLYRP2, PNN, PPIL2, PPL, PPM1M, PPP1R3B,
PPP1R3D, PRICKLE3, PRSS36, PRSS8, PSKH1, PSMC3IP, RAB11FIP4, RAB11FIP5, RAP2B, RASSF1, RBAK, RBM4B, RGS3, RNF113B, RNF216P1, RP11-1036E20.7, RP11-114M5.1, RP11-117N2.2, RP11-122G18.7, RP11-123C21.3, RP11-314N13.10, RP11-345J4.5, RP11-379K17.9, RP11-380G5.3, RP11-46A10.6,
RP11-46A10.8, RP11-474L11.5, RP11-47G11.2, RP11-558F24.2, RP11-566K19.12, RP11-576N17.3, RP13-228J13.5, RP13-93L13.1, RP4-730K3.3, RP5-1042K10.12, RPL21P123, RPS12P26, RPS20P31, RTL10, RTL5, RUNDC1, RXFP4, RYKP1, S100A5, SAP30L, SCOCP1, SDHAF1, SH3BP5L, SIGLEC12, SIGLEC7,
SIGMAR1, SLA2, SLC22A5, SLC25A20, SLC5A9, SLC9A5, SMC1B, SNED1, SOWAHD, SPMIP3, STX1A, SUV39H1, TAF9B, TBC1D10B, TBCC, TCEA2, TEF, TFEB, TGIF2P1, TGM4, TIGD3, TIPE2, TIRAP, TLR9, TMEM129,
TMEM222, TMEM234, TMEM243, TMEM86B, TMEM92, TNFRSF12A, TNS2, TOX2, TP53I11, TSC22D3, TSEN34, TSPAN16, TSPAN18, TUBB1, TUBGCP5, TXNDC17, UFSP1, UTP23, VSIG4, XPA, ZFTA, ZNF174, ZNF552, ZSCAN32, ZSWIM9

Study: GSE137351
